Organism: Mus musculus
Source: Enrichr library Gene Perturbations from GEO
Set type: genes differentially expressed after knockdown, knockout, mutation or overexpression of the named gene
Resource: http://www.ncbi.nlm.nih.gov/geo/

Up-regulated or higher (167):
Tnni2, Aqp1, Nrep, Ankrd2, Lamp1, Cox6a2, Myog, Pkm, Mapkapk2, Nop2, Ybx1, Hk2, Txnl4a, Timm17a, Ogdh, Sdhd, Atp5po, Mapk12, Atf4, Gsk3a, Sptan1, Tbc1d10a, Fdx1, Csrp3, Grina,
Rplp0, Fhl1, Wfs1, Gapdh, Zfp703, Uqcrq, Myl1, Atp5pf, Homer2, Cox7a2, Ndufb3, Tnnc2, Atp2a1, Mid1ip1, Anapc5, Ablim1, Snrk, Gm10221, Mrpl18, Kansl2, Rpl28, Art1, Micos10, Ldb3, Aldoa,
Myl3, Postn, Arfgap2, Stim1, Fxyd1, Trim13, Rab4a, Adsl, Cmbl, Ndufa5, Pmm1, Eif3c, Mknk1, Ubb, Fyttd1, Dbndd2, Mknk2, Tradd, Timm13, Ubc, Ogg1, Sumo1, Ndufa11, Coq9, Eef1a2,
Nf2, Pdlim1, Ache, Snrpb, Rpl41, Atp5mk, Pdcl3, Ak1, Gys1, Bzw2, Psmd1, Prss30, Casq1, Ndufv1, Rps23, Wdr1, Socs2, Hdgf, Rbm38, Slc25a11, Psmb3, Scx, Atp5f1e, Rap1gap, Rbfox2,
Txnip, Pdha1, Ndufa9, Cacna1s, Myl12b, Lpin1, Ndufc1, Gnas, Chd4, Nipsnap2, Ndufb6, Uqcrc1, Ubac1, Tnnt3, Tle5, Polr2m, Acta1, Tuba4a, Acot13, St3gal5, Psmd7, Sar1a, Actr3, Ogfr, Rpl34,
Nrap, Pla2g12a, Mb, Sec13, Rpl19, Tef, Mgst3, Uqcrc2, Aco2, Ndufb5, Tpm3, Adcy2, Csnk1g2, Ctdsp2, Cops6, Abcb4, Chchd10, Smtn, Jund, Cacng1, Nfe2l1, Snrp1c-ps2, Hpcal1, Eno3, Wbp1,
Ank, Tnni1, Sema6c, Eif3g, Bri3, Gsto1, Coq10a, Phxr5, Oaz1-ps, Prmt1, Fzd9, Ndufs3, Arf1, Sspn, Selenbp2, Myl2, Akirin2

Down-regulated or lower (433):
2310061I04Rik, 2900097C17RIK, Abcc3, Abcd3, Abhd16a, Acaa2, Acadl, Acadm, Acsl1, Acss1, Actg1, Actn3, Actr2, Acyp2, Adh7, Adipoq, Ahnak, AI314034, Aimp1, Aldh2, Anxa11, Anxa5, Anxa6, Ap4s1, Apba3,
Apoe, App, Arl2bp, Arl6ip5, Atl2, Atp2a2, Atp5f1a, Atp5f1c, Atp6v0b, Atp6v0c, Atp6v0e2, Atp6v1g1, B2m, Bag1, Bag3, Basp1, BC017643, Bloc1s1, Bnip3, Brk1, Bscl2, Btg2, C1qc, C3, C4a,
Ca2, Ca3, Capns1, Cav1, Cbfb, Ccng1, Cct4, Cct8, Cd164, Cd24a, Cd63, Cd74, Cd99, Cebpa, Cfd, Cfl1, Chrna1, Ckm, Clip4, Cog6, Col1a1, Col1a2, Col4a1, Col4a2, Col6a3,
Copz2, Cox17, Cox5b, Cox6c, Cox7a1, Cox7a2l, Cox7b, Cox7c, Cox8b, Cpe, Cpt2, Cryab, Cs, Csde1, Cst3, Ctsd, Ctsl, Ctss, Cul2, Cyb5a, Cyp2e1, Cystm1, Dbi, Dcn, Ddx5,
Decr1, Dhrs4, Dnaaf10, Dscaml1, Dusp1, Dync1i1, Dynlt1a, Ech1, Echs1, Eci1, Eci2, Eef1a1, Eef2, Efna3, Eid1, Eif1, Eif3j1, Eif3m, Eif4a2, Elac2, Eln, Emc6, Epn1, Eprs1, Etfa,
Etfb, Etfdh, Exosc5, Fabp3, Fermt2, Fez2, Fkbp1a, Fkbp3, Fkbp9, Flot1, Fos, Fth1, Ftl1-ps2, Gaa, Gabarap, Gabarapl1, Gas1, Gatd3a, Gfm1, Ghitm, Cycs, Gm10845, Gm11353, Gm11847, Gm15772,
GM19286, GM19491, GM19558, Gm3724, Gm4983, Gnai3, Gng5, Gpam, Gpc1, Gpx3, Grcc10, Gsn, Gstm1, Gstp1, Gtf2a2, Gyg1, H19, H1f0, H2-Aa, H2-D1, H2-Eb1, H2-Q7, H2ac6, H2af-ps2, H2bc4,
H3f3a, H3f3b, H6pd, Hadhb, Hba-a1, Hba-a2, Hbb-b1, Hbb-b2, Hdac7, Hgs, Hint1, Hk1, Hnrnpa2b1, Hrc, Hsd17b10, Hsd3b7, Hspa1a, Hspa5, Hspa8, Hspa9, Hspd1, Hspe1, Hsph1, Htra2, Id1,
Idh2, Ier2, Ifitm3, Ifrd1, Igdcc3, Ighd, Ighv7-2, Igsf10, Il27ra, Immp1l, Inppl1, Isca1, Itgb1, Itm2a, Jtb, Junb, Kif1c, Klf4, Klhl9, Laptm4a, Ldaf1, Ldhb, Dld, Lmo7, LOC674800,
Lpl, Lrg1, Lum, Ly6c1, Map1lc3a, Map1lc3b, Marchf5, Mbnl1, Mcl1, Med27, Mgp, Mir686, Mlycd, Morf4l1, Mpc2, Mrfap1, Mrpl30, Mrps14, Mrps21, Msn, Mt1, Mt2, Mt3, Psap, Mtfr1l,
Myadm, Myh1, Myh4, Myh7, Myom1, Myoz1, Naca, Naxe, Ndfip1, Ndrg2, Ndufa13, Ndufa2, Ndufa3, Ndufb8, Ndufb9, Ndufs2, Nek7, Nfix, Nnt, Nomo1, Nop10, Npm1, Nr1d1, Nr4a1, Nrdc,
Or13j1, Oxct1, Pabpc1, Pabpc4, Paip2, Park7, Pcbp1, Pdcd5, Pdk4, Pdrg1, Pea15a, Pfkm, Pgam2, Pgk1, Pgm2, Phb2, Phpt1, Phyh, Pip4p2, Plec, Plin4, Plk3, Plpp1, Pnpla2, Pnrc1,
Polm, Polr2l, Ppia, Ppp1cb, Ppp6r3, Prdx3, Psd, Psmb5, Psmc2, Psmc5, Psmc6, Ptma, Ptms, Ptp4a1, Ptp4a3, Pttg1, Pvalb, Pxmp2, Pygm, Qki, Rab11b, Rab18, Rac1, Rdx, Rere,
Retreg1, Rhob, Rin2, Rpa1, Rpl10, Rpl10a, Rpl18, Rpl21, Rpl22l1, Rpl27a-ps4, Rpl3, Rpl36, Rpl37, Rpl37a, Rpl5, Rpl7, Rpl7a, Rplp1, Rps11, Rps17, Rps19, Rps2, Rps26, Rps27a, Rps27rt,
Rps3, Rps3a1, Rps5, Rps6, Rps7, Rrad, Rsrp1, Rtn2, Rtn4, Rtraf, Sar1b, Saraf, Scd1, Sct, Sdha, Sdhb, Serinc3, Serpina3g, Serpinb6a, Serping1, Serpinh1, Sf3a2, Sgcg, Sgk1, Skp1,
Slc25a20, Slc25a25, Slc25a4, Slc35b1, Snx3, Sparc, Sprr1b, Sprr2g, Sprr2i, Sptbn1, Add1, Srp14, Ssu72, Stk40, Stom, Strn3, Stx12, Suclg2, Sumo3, Swi5, Syngr1, Tgfb3, Timm23, Timp3, Tmem119,
Tmem129, Tmem205, Tmem234, Tmem250, Tmem38b, Tmsb4x, Tnnt1, Tob1, Tpi1, Tpm2, Tprg1l, Tpt1, Tspan7, Tspo, Tuba1a, Tuba1b, Tuba1c, Twf2, Ube2b, Ube2r2, Ubl5, Ugp2, Uqcc1, Vamp5, Vcp,
Vdac3, Ypel3, Ywhag, Zfand5, Zfand6, Zfp106, Zfr2, Zmynd11

Gene set: Esr2 KO mouse GSE1050 sample 901
Study: GSE1050
